# GPR148 knockdown 96h PC3

Organism: Homo sapiens
Source: Enrichr library L1000 Kinase and GPCR Perturbations
Set type: genes differentially expressed after knockdown, knockout, mutation or overexpression of the named gene
Resource: https://clue.io/

Up-regulated or higher (300):
ADCYAP1R1 TBCE FADD PIK3IP1 AKTIP SRI ALAS1 ERICH1 SQSTM1 SART3 SMIM2 TTC38 CFAP43 ATP5MC3 ATP12A ACTR2 CAPN11 OCLM HARS2 PLCB2 AKAP6 REEP2 FOXO3 IGHA1 BORCS6
SERPINA10 CLCNKB UGDH OPRD1 ZNF345 PNRC1 NUDT6 ZNF76 IL12A NUP155 BTRC PMPCB CCDC92 OR10H2 CPNE6 DLGAP2 TXNIP CYP4F8 KSR1 ABCB9 RAD50 LOC157562 MEGF8 SYT13 ERCC3
RAB35 IDS SLC4A10 KEAP1 MYF5 WFDC8 ZNF688 CTAGE1 LOC399904 PCDHB13 KIR2DL1 PLAAT2 PEX26 SLC4A4 PPCDC SLC30A4 IRAK4 FOXP3 AIRE FGFR4 ZCCHC14 CHKA AGBL2 LUZP4 TAS2R13
CYP2C8 PGAM1 NPFFR1 FAM13C MNT FIG4 NCAN APOC2 MAPK9 ZNF484 TUBGCP4 KLF3 NEURL1 VPS35 CCNB1IP1 PREPL FAAP24 AQP2 TMEM208 SFRP5 GAD2 TRAPPC6A OR7A17 EAF2 GOLGA8G
ZNF155 SLC28A1 FAM182A KIF5A PARN CAPNS1 CYP2A6 HEXA ATP2B3 LARS1 C1orf21 MECP2 XBP1 MAK CEBPG ZNF701 PPP4R4 ENTREP2 FAM174B ABCA7 TRIM15 CCDC33 NIPSNAP3B HSPH1 ADGRG6
MTTP RAB11FIP3 LOC729164 EEF1AKMT2 NUDCD3 XPNPEP2 CDKN2A ZNF74 PNPO WDR5B GPR32 GPR37 PES1 BORCS8 ARSD ZSCAN2 WIPF2 NSUN5 BPESC1 FAM182B RRP8 LOC100288594 MT3 UBAP1 PNMA3
FMO6P MEF2C TIMM44 POM121L9P DISC1 UBTD1 DOCK3 MAST4 LINC01587 KCMF1 FOLH1 KIR2DS5 CFAP45 MRPS16 GPT CYP3A4 NECTIN1 CCT8L2 CD53 GARNL3 NEUROD6 F11 PDZD7 FGF21 B9D2
DNAH6 SLC6A12 CCL16 LSM7 TECR THAP9 TARS2 ZFP64 PDGFA CNKSR1 TOMM70 UCKL1 AP1G1 ARNT SMIM14 NTSR1 ZBBX BCL3 LARP7 POU5F1B CYP46A1 TEX41 GPR162 XPNPEP3 KIAA0509
CYLC1 ADRA1A MAPK3 F2RL3 RNF44 CCDC7 NPRL2 CCDC106 BRINP2 ZFHX2 IKBKG PDE1B USP6 FBXW11 PRX PKDREJ SPAM1 IKZF2 SERGEF GRIA3 TUT1 KLF17P1 RPRD2 ADRB3 ZNF337
SLC17A5 ITPK1 CERS4 EPB41L1 ZNF225 NEK1 KRT24 FBXW7 ZNF23 CCNA1 POLR2A CCIN URGCP OR11A1 SPR CDY1 FOXJ2 TCF4 ECHS1 MRPS18B CIITA SNCA METTL2B RPL27 VAMP8
SLC50A1 COPB2 KCNH4 PEX5L LIPA ERN2 RHO COX7A2L PPID TONSL MAGEB4 LOC283683 FOXJ3 PTPRA ATF7 RFX3 CLDN16 HOXD1 RNF39 PAH RGS12 ENTPD2 MAU2 OCEL1 SPATA1
CDK19 PRMT2IP ZNF227 SLC2A4 KRT83 ADI1 MLLT10 PNPLA3 PACS1 ACOT11 NCOA3 SLC10A2 MAT1A TUBB4A RPAIN RBM42 MINDY2 CDK13 HYAL3 FEZF2 WNT7A APC R3HDM1 YJU2 IBA57

Down-regulated or lower (300):
HLA-DPA1, ZNF174, PFDN1, GTSE1, SIGLEC1, OTOF, PAXBP1, PGCKA1, KLK15, BACE2, SYCE1L, HOXB8, TTC22, ARRB1, FBXL12, SFI1, THAP12, GLB1, ZNF202, SCNN1D, DDX19A, GTF3C4, PHKA2, NPLOC4, RFC5,
SGCB, OR12D2, COL4A2, NPBWR2, BAIAP2L2, POLE, CTNNBIP1, RRP15, RASA3, HROB, MRTO4, LMAN2L, RS1, EXO1, GNAT3, VSTM4, MOS, INPP5D, SPATA31C2, DDX24, KEL, PAXIP1, GPA33, NOVA1, IFT54,
HLA-DPB1, RGR, FAM168A, H1-4, TLR8, KCNE2, KRT20, FAM149A, TNFRSF9, FAABTP, SCN7A, SOX14, SETD2, ZPBP, CTSC, BTN1A1, BTN2A2, ADCK2, SFRP1, PRLH, NUP88, HSPA8, FLT4, STXBP6, VASH2,
PPY2P, KCNJ13, SP2, MAP3K2, SEC23A, BAG5, SPAG16, AKT3, PKD2L2, NME7, ATOSB, HNRNPM, CEP131, SKIL, NR2F6, USP4, SERPINA6, SLC20A2, ABI2, ICAM2, LARS2, BIRC5, KXD1, BTBD18, ZNF442,
DCT, LAIR2, LOC100093698, ARMH3, RPS2, POU3F3, MIR622, EIF5B, ITGAE, CAMK4, TBL1Y, RGS5, ITSN1, CD28, ATXN3L, DENND5A, PYY, BBS7, H3C1, SLC25A42, SLC22A17, SHBG, RNGTT, LOC729799, PDE4D,
COL8A1, CHMP6, OR5I1, DHRS7, MED31, RBM12, FLOT2, EPB41L2, KAT2A, TXNDC9, NOX3, HOXB9, RPS6, TMEM40, CDC45, ART3, CERNA1, TRPC1, FBXO42, MRM2, FSHR, TEX13A, KRTAP5-9, HTR3B, EIF2D,
BMPR1A, FAM168B, CEP170, CYP26A1, TMPRSS6, CASKIN2, DLX6, SLC12A4, ADCY10, GP9, CYP7B1, EOGT, ALOXE3, ERC2-IT1, UBXN2B, TEDC2, MSX2, CDKL5, PLA2G1B, JPT2, PITPNM3, GNAQ, CLASP1, ETV5, OPRM1,
ONECUT2, TRAIP, MAPK4, PRPF38B, TSR3, PDE6B, NUCB2, P2RX4, RPL31, DUX1, ZNF516, KCNS1, RAD51B, GART, FRAT1, BZW2, CYB561D2, BRS3, PTPRJ, CATR1, NR2E3, GPR45, B3GAT1, RTN4, PCSK7,
PSMC5, DHX57, USP27X, ZNF324B, CALD1, LOC51145, LSR, FOXL1, SGPP1, TRIM27, SORBS2, TECPR2, PCBP1, KLF13, BCL2L14, ELP6, H2AX, LYZL6, CDX1, GP5, GRAP2, GNB5, SCLY, COLGALT1, KLF15,
CRYBG2, SYNGR3, DUSP6, WNT3, GINS2, SLC66A1, VAX2, AGTR1, GRPR, CALCOCO2, COL4A1, TPM1, LOC100506162, DELEC1, HGFAC, NAA11, ADAM3A, ANKLE2, HSPA1L, TGFB1I1, GAD1, CTSF, SH3TC2, MVK, TMX2,
LOC100129648, TAT, GRIN2D, IGHG1, SUMO2, APOC4, PTPN21, LMTK2, FOXI1, CRTAM, LENEP, STX4, C7, BUB1, TGFA, ITGB5, EPB41, XYLT2, PLAA, TG, PPP2R5A, CENPF, KRABD4, GP2, MYH13,
TRMT44, KRT9, TIMM9, ELK1, PHTF1, CHD4, CBX5, NAA80, EPM2A, SUPT7L, PRDM16, KIR3DX1, KREMEN2, PSMD7, DACT1, NAT2, PIWIL2, COL5A1, RBM19, RPS3, ATP10B, DAPK2, ANKRD36, TSSK1B, SCN5A
